Organism: Homo sapiens
Source: CM4AI KOLF21J CRISPRi Gene Perturbation Atlas, Harmonizome

Up-regulated genes (214):
ABCA8, ACER1, ACO2, ACRBP, ACSS1, ACTL8, ADAM8, AIFM3, AIP, ALPK2, ANKRD17, ANKRD55, AOC1, APLN, AQP6, AREG, ARL5C, ASB10, ASB14, ASMT, ATG4D, B3GALT9, BAHCC1, BARX2, BCO1,
BMP8A, BNC1, BSX, BTNL9, C17orf113, C22orf31, C5AR1, C6orf118, CAMK2B, CARD18, CATSPERD, CCDC178, CCDC197, CCDC9B, CCL5, CD53, CD8A, CDKL3, CDV3, CEP350, CHADL, CHRM4, CHRNA1, CIMAP1D, CIMIP2B,
CIMIP3, CLDN9, CLEC19A, CLEC4M, COL4A1, COX7B2, CRLS1, CRYBB2, CTAGE4, CTXND1, DCAF12L1, DDX53, DGCR6, DMXL1, DSG1, DTX3L, DYDC1, EBI3, EN1, F11R, FAM161B, FAM177B, FAM53A, FAM90A26, FFAR4,
FNDC1, FOXN4, FYB1, GABRR2, GALR2, GDF6, GGT5, GJB3, GPAT3, GPR22, GREM1, GSTK1, GUCY2C, GZMM, H2AC20, H2BC8, HBA2, HLA-DPA1, HORMAD1, HSPB9, HTR6, IL1A, IL1R1, IL2RA, IL31RA,
INHBA, INSYN1, INTS15, IRF1, ITPKA, JOSD2, KCNJ2, KCNJ5, KDM5A, KLHL35, KRTAP5-2, LCN9, LGALS4, LHFPL4, LMOD2, LRCH2, LRG1, LYPD5, MAGED1, MAMLD1, MBD3L3, MEOX1, MFAP4, MINDY4B, MORN5,
MOV10L1, MUC6, MYH15, MYL10, NDST4, NNMT, NOTCH2NLR, NR1D2, NSUN5, OR2AT4, OR2B6, OR52A5, OR52P1, OR5B12, OR8D4, OSGIN1, PARP10, PARVA, PCDH18, PCDHB9, PCDHGB1, PCDHGB4, PCDHGB5, PDZK1, PGM5,
PIAS2, PITX2, POF1B, PPP1R26, PRB2, PRDM13, PRH2, PRR18, PSD, PTCHD3, PTPN7, QRFP, R3HDM2, RANBP3L, RBMX, RNASE4, RP1, RPA4, RSAD2, SELP, SENP3, SH2D1B, SKOR1, SLC17A3, SLC17A7,
SLC25A45, SLC35G6, SLC5A8, SOST, SPATA22, SPATA31C2, SPATA31H1, SPINK1, SPINK4, SPMAP1, SPMIP10, SPRY2, SRD5A2, ST7, STAC2, SYT14, TAF1B, TEX11, TM4SF1, TMEM176B, TMEM191B, TMEM82, TNIP3, TPPP, TPPP3,
TSGA10IP, TSKS, TYROBP, UBE2U, UBXN10, ULBP1, UTS2, UTS2R, WEE2, WFDC6, ZFP92, ZFX, ZNF133, ZNF556

Silenced gene: PELP1
